GSE151612 4 V 2 PRACINOSTAT HUMAN
Homo sapiens, Enrichr library RummaGEO DrugPerturbations 2025

Study: GSE151612
Set type: genes differentially expressed after treatment with a drug or compound
Resource: https://rummageo.com/

Up-regulated or higher (1385):
AASS, ABCA3, ABCB10, ABCD2, ABHD15, ABL2, ABLIM2, ACACB, ACAD10, ACBD3, ACBD7, ACD, ACER3, ACOT7, ACSM4, ACSS1, ACSS2, ACTR1A, ACVR1B, ADA, ADA2, ADAM19, ADAM22, ADAM23, ADAM9,
ADARB1, ADCY10, ADCY9, ADD2, ADGRE1, ADGRE3, ADGRE5, ADGRG5, ADIPOR1, ADIPOR2, ADORA1, ADRB1, AEBP1, AFF1, AGBL4, AGFG1, AHCTF1, AHNAK2, AIDA, AKR1B1, AKT1, AKT3, ALDH18A1, ALDH1B1, ALDH1L2,
ALDH2, ALDH4A1, ALG1L2, ALPK1, AMBRA1, AMER1, AMMECR1, AMOT, AMOTL1, AMZ1, ANAPC11, ANKRD29, ANKRD33B, ANKRD50, ANKRD52, ANKRD65, ANKS4B, ANKS6, ANTXRL, ANXA2, ANXA5, AP1AR, AP3D1, APBB2, APCDD1,
APH1A, API5, APMAP, APOBEC3B, APOBEC3C, APOBEC3G, AQP6, AQR, ARF1, ARFGAP3, ARFIP1, ARHGAP17, ARHGAP23, ARHGAP27, ARHGAP32, ARHGAP42, ARHGAP44, ARHGAP5, ARHGEF11, ARHGEF2, ARID3A, ARID4B, ARID5A, ARL10, ARL4A,
ARL4C, ARSK, ASAP1, ASAP2, ASCL3, ASPH, ASRGL1, ASS1, ATF6, ATG101, ATMIN, ATN1, ATP23, ATP5F1B, ATP5F1C, ATP5MC2, ATP6AP1, ATP6V1B2, ATP8B2, ATP9A, ATXN7L1, AXIN2, B2M, B3GALNT2, B3GNT5,
B4GALT1, B4GALT2, B4GALT6, BAG3, BAG5, BBS5, BCAP31, BCL11A, BCL2L14, BCL6B, BCL9, BEND5, BHLHA15, BIVM, BLMH, BLVRA, BMAL2, BMP8B, BMPR1A, BOD1L1, BRIP1, BTN2A1, BTN2A2, BTN3A1, BTN3A2,
BTN3A3, BTRC, C11orf16, C11orf21, C11orf24, C12orf42, C12orf57, C12orf75, C13orf46, C14orf132, C1orf198, C1orf21, C1orf74, C1R, C20orf96, C21orf91, C4orf46, C6orf89, C8orf88, CA14, CABYR, CALCOCO2, CALCRL, CALHM1, CAMK1D,
CAMSAP1, CAMSAP2, CAND2, CAPN7, CARD11, CARD16, CARNS1, CASK, CASP1, CAV1, CBR1, CBR3, CBX2, CCDC112, CCDC154, CCDC180, CCDC187, CCDC42, CCDC47, CCDC50, CCDC77, CCDC89, CCDC92, CCND3, CCNF,
CCNK, CCNQ, CCNT1, CCR5, CCRL2, CCT8, CD151, CD160, CD163L1, CD1D, CD38, CD44, CD55, CD59, CD74, CD80, CD81, CD99L2, CDC14A, CDC25B, CDC42SE1, CDCA2, CDCA3, CDCA5, CDCA7L,
CDK5RAP1, CDK8, CDK9, CDKN2D, CECR2, CELF2, CELSR2, CENPS-CORT, CENPW, CEP164, CEP250, CEP295NL, CEP55, CEP70, CEP72, CFAP61, CFAP73, CFH, CGAS, CHCHD6, CHI3L1, CHML, CHRNA5, CHRND, CHST11,
CHST12, CHST2, CHSY1, CHUK, CIITA, CILK1, CINP, CISH, CKB, CKM, CLASP2, CLCF1, CLCN5, CLEC17A, CLEC18B, CLEC1B, CLMN, CMTM6, CMTM7, CNIH4, CNKSR2, CNPY2, CNTNAP1, COBLL1, COL19A1,
COL1A1, COL6A1, COL7A1, COLEC12, COPB1, COPS6, CORO2B, CPED1, CPNE1, CPNE2, CPNE9, CPOX, CPPED1, CPXM1, CRACR2B, CREB3L2, CRTC2, CRTC3, CRYBG3, CRYL1, CS, CSF2RB, CSGALNACT1, CSGALNACT2, CSNK1E,
CSRNP2, CSRP2, CST3, CTBP2, CTDP1, CTDSP2, CTNNA1, CTNNBL1, CTR9, CTSB, CUEDC2, CUX2, CXCR4, CYBB, CYP4V2, CYSLTR1, CYTH1, CYTH3, DACT1, DAGLB, DBH, DCBLD2, DCLRE1B, DDB1, DDIAS,
DDX43, DDX46, DENND2A, DENND5A, DGKD, DHX29, DHX40, DISC1, DISP1, DISP3, DLL4, DMTN, DNAJC6, DNMT3A, DNMT3B, DNTT, DNTTIP1, DOCK10, DOK2, DPF1, DPY19L1, DPYD, DRAP1, DRC7, DST,
DSTYK, DTL, DTX4, DUSP12, DUSP15, DUSP6, DUSP7, DYM, DYNC2H1, DYNLL2, DYRK2, DYRK4, E2F7, EDA2R, EDEM2, EDEM3, EEF1A1, EEF1G, EEIG2, EFR3A, EGLN3, EHBP1L1, EIF2AK1, EIF2S3, EIF3F,
EIF5A2, ELAC1, ELAPOR1, ELFN2, ELMOD2, ELOA, EMCN, EMILIN2, ENAH, ENAM, ENDOD1, ENDOV, ENPP1, ENTPD1, ENTPD7, EOLA1, EOLA2, EPB41L2, EPDR1, EPHA10, EPHA4, EPHX1, EPHX2, EPN2, EPOP,
ERICH1, ESCO2, ESPL1, ETFRF1, ETNK1, ETV3, ETV4, ETV5, ETV6, EVI5, EXO1, EXOC6B, EXOC8, EXOSC1, EXT2, EXTL3, F8, FAM135A, FAM171A1, FAM177B, FAM234B, FAM241A, FAM3B, FAM53A, FAM76B,
FAM89A, FANCB, FANCE, FBXL5, FBXO25, FBXW10, FCGR2A, FEM1B, FGD2, FGF17, FGFRL1, FIBP, FITM2, FKBP7, FLAD1, FLOT2, FLT1, FLVCR1, FMNL2, FMR1, FN3KRP, FNBP1L, FOS, FOXJ2, FOXK1,
FOXN4, FOXP2, FRAT2, FREY1, FRK, FRS2, FRY, FSD1, FTSJ1, FTSJ3, FUOM, FUT7, FZD6, FZD7, G6PC3, GAA, GADD45G, GAK, GALNT1, GALNT14, GALNT2, GAMT, GAN, GAREM1, GAS1,
GAS7, GDA, GDF11, GDI2, GGH, GIMAP2, GIMAP8, GIT2, GJA3, GKAP1, GLCCI1, GLI3, GLIPR2, GLTP, GLUL, GNA12, GNA15, GNB4, GNG2, GNG7, GOLGA7B, GOLGA8O, GOLM1, GP5, GPATCH2,
GPC6, GPD1, GPD1L, GPHRB, GPM6B, GPR132, GPR162, GPR63, GPRIN1, GPS1, GPSM1, GRAMD4, GRAP2, GRK5, GSTA4, GSTM1, GSTM2, GSTP1, GTF2E2, GTF2F1, GTF2IRD1, GTF3C4, GXYLT2, GYPC, H2AC25,
H2BW2, H3-3B, HCCS, HCK, HDAC4, HDAC5, HDX, HEBP1, HEG1, HELB, HEY2, HHEX, HIC2, HIF1AN, HIPK2, HLA-B, HLA-DMB, HLA-DOA, HLA-DPA1, HLA-DQA1, HLA-DQB2, HLA-DRA, HLA-DRB1, HLA-DRB3, HLA-DRB4,
HLA-E, HLX, HMGB3, HNRNPA1, HNRNPLL, HNRNPUL2, HOMER1, HOMER2, HOXB3, HOXB4, HOXB6, HOXC11, HPS5, HPS6, HR, HROB, HS1BP3, HSD17B10, HSP90B1, HSPA13, HTATSF1, ICE1, IFI27L2, IFITM1, IFITM10,
IFITM2, IGF1R, IGF2R, IGFBP4, IGSF8, IKBKG, IL15RA, IL17RA, IL1RAP, IL21R, IL6ST, ILF2, INPP4A, INPP5A, INSC, INSR, IP6K1, IPO7, IQGAP3, IQSEC1, IRF1, IRF4, IRS2, ISCU, ISG20L2,
ISL2, ITPK1, JADE3, JAK1, JAK3, JAKMIP1, JAKMIP2, JAZF1, KBTBD11, KBTBD8, KCNA7, KCNG2, KCNH8, KCNN4, KCNQ1, KCNS3, KCNT2, KCTD15, KCTD3, KDM5A, KHDC1, KIAA0040, KIAA0232, KIF11, KIF13A,
KIF13B, KIF20B, KIF2C, KIF7, KLF2, KLF7, KLHL11, KLHL15, KLHL20, KLHL25, KLHL26, KLHL4, KLKB1, KMT2D, KREMEN1, KRTCAP2, LAIR1, LAMA2, LAMA5, LAP3, LARP4B, LATS2, LBR, LCN10, LCOR,
LCORL, LDB3, LDHB, LDLR, LEMD3, LETM1, LGALS12, LGALS3BP, LGALS8, LGALS9, LGR6, LHFPL2, LHX2, LILRA4, LITAF, LIX1L, LMAN1, LMBRD1, LMOD1, LNP1, LNX1, LPCAT1, LRCH1, LRFN1, LRIG1,
LRIG3, LRP6, LRPPRC, LRRC20, LRRC59, LRRC63, LRRC8C, LSM14B, LTK, LTO1, LUZP1, LY6E, LYST, LYZ, LZTS1, M6PR, MAD1L1, MAD2L2, MAEA, MAFA, MAGEA8, MAN1A1, MAN2B1, MAP3K1, MAP3K21,
MAP9, MAPKAPK3, MAPKBP1, MARCHF9, MARCKS, MATCAP2, MC1R, MCM10, MDK, MECP2, MED14, MED19, MEF2D, METTL23, METTL25B, METTL27, MEX3A, MGAT5B, MIA3, MID1IP1, MLF2, MMGT1, MMP1, MOB3C, MPEG1,
MPST, MPZL1, MREG, MRFAP1L1, MRM2, MRPL55, MS4A6A, MSL3B, MSN, MSRA, MT1H, MTERF2, MTM1, MTMR10, MTMR6, MTNAP1, MTO1, MTRR, MTUS1, MUC5B, MVB12B, MX1, MYL12A, MYL4, MYO7B,
NAA10, NAA35, NABP2, NARS2, NAV1, NAV2, NAXE, NBPF10, NBPF11, NBPF12, NBPF15, NBPF4, NCAPG, NCK2, NDRG1, NDUFA1, NDUFC2, NDUFV3, NECAB1, NECTIN1, NEK2, NEK4, NEK7, NENF, NEU3,
NEUROG2, NFATC2, NFATC3, NFE2L1, NFIL3, NHSL1, NIBAN1, NIBAN3, NINJ1, NKAP, NKAPL, NKIRAS2, NLGN3, NLRC5, NOD2, NOLC1, NONO, NOP53, NPL, NPPC, NPTN, NPTX1, NRAS, NRBP1, NRIP1,
NRXN2, NSMCE3, NSUN7, NT5C2, NT5C3B, NT5DC1, NT5DC2, NT5E, NTPCR, NUDT1, NUDT16, NUDT19, NUDT4, NUDT5, NUDT6, NUFIP2, NUP133, NUP160, NUP62CL, NUP98, NUTM2D, NYNRIN, OAF, OCA2, OCRL,
ODR4, OGFRL1, OOEP, OPN3, OPRL1, OS9, OSBPL1A, OSCP1, OSER1, OSR2, OTUD5, OXSM, P2RY10, P4HB, PACC1, PACSIN2, PALM, PAOX, PAQR3, PARP15, PARP9, PARVG, PAXBP1, PBK, PCBP2,
PCCA, PCDH9, PCGF5, PCLO, PCTP, PDCD6IP, PDE1B, PDE4A, PDK2, PDLIM1, PDZD8, PDZK1, PECR, PELI3, PEX11B, PEX5, PFDN5, PGBD1, PHB2, PHC2, PHETA1, PHF21B, PHGDH, PHKA1, PHLDB2,
PHLPP1, PHRF1, PHYH, PI4K2B, PIGU, PIGY, PIK3R3, PIK3R5, PIM2, PIP4K2B, PIP4P2, PIP5K1A, PIP5K1B, PITPNC1, PITRM1, PJA1, PKN1, PKP2, PKP4, PLA2G2D, PLAAT4, PLAC8, PLAGL2, PLCH2, PLD4,
PLEKHA5, PLPP1, PLPP6, PLRG1, PLXNB1, PLXNB3, PLXND1, PM20D1, PMEPA1, PMFBP1, PNKD, POC1A, PODXL, POGLUT2, POLG2, POMP, PORCN, POU2F3, POU3F2, POU5F1B, PPFIA1, PPM1D, PPM1H, PPP1CA, PPP1CC,
PPP1R15B, PPP1R26, PPP1R9B, PRDM1, PRDM4, PRDX5, PREX1, PRKAG1, PRKAR2B, PRKCB, PRKCE, PRKD2, PRKX, PRL, PROSER2, PRPF18, PRPF3, PRPF38B, PRPS2, PRR13, PRR5, PRR5-ARHGAP8, PRRC2A, PRUNE1, PSMB3,
PSMB4, PSMD10, PSMD13, PSMD4, PSME1, PSME2, PTEN, PTGER4, PTGES2, PTPDC1, PTPN1, PTPN4, PTPRG, PURA, PUS7L, PWWP2B, PXYLP1, PYCR1, PYDC1, PYGL, PYHIN1, PYURF, QSOX1, R3HCC1, RAB21,
RAB28, RAB29, RAB3IP, RAB9A, RAD51AP1, RADX, RAG2, RALGPS1, RALY, RAMP1, RANBP9, RAPGEF4, RAPGEF5, RARA, RASSF3, RASSF8, RBBP5, RBP5, RC3H1, RECQL, REDIC1, RELA, RFFL, RGMB, RGPD6,
RGS12, RGS16, RHBDF2, RHOBTB1, RHOBTB3, RIC8A, RIMS2, RIMS3, RNF113A, RNF115, RNF122, RNF175, RNF41, RNPEP, ROBO2, ROCK2, RPAP2, RPAP3, RPGR, RPL12, RPL17-C18orf32, RPL19, RPL23, RPL3, RPL36A,
RPL37, RPL38, RPL41, RPL9, RPLP2, RPS26, RPS27, RPS3, RPS4X, RPS6KA1, RPS6KA3, RPSA, RPSA2, RRAD, RRAGD, RTCB, RTKN, RTL5, RTL8A, RTL8C, RUBCNL, RUNX1, RUSF1, RXRA, RYBP,
RYK, S100A10, S100A6, S1PR1, SACS, SAP30, SARDH, SARM1, SARNP, SAXO6, SCAF4, SCAMP3, SCARA5, SCARB1, SCARB2, SCD5, SCN3A, SDE2, SEC22C, SELENON, SEMA3E, SEMA3G, SEMA4D, SEPTIN11, SERPINE3,
SESTD1, SETD3, SEZ6L2, SFMBT2, SFRP5, SFT2D2, SGSH, SH2B3, SH2D4B, SH3BP5, SH3BP5L, SHANK1, SHISA4, SHROOM3, SIAH3, SIPA1L2, SKA1, SKAP1, SLC12A7, SLC22A15, SLC25A14, SLC25A24, SLC25A28, SLC25A30, SLC25A34,
SLC25A39, SLC26A4, SLC35C1, SLC35G5, SLC38A2, SLC39A6, SLC41A1, SLC41A2, SLC48A1, SLC4A8, SLC6A19, SLC8A1, SLC9A9, SLFN11, SLFN13, SMAP1, SMARCA5, SMARCD2, SMCHD1, SMIM14, SMIM29, SMOX, SNAP47, SNAPIN, SNF8,
SNPH, SNRK, SNRNP48, SNTA1, SNX11, SNX18, SNX3, SNX7, SNX9, SOCS4, SOCS5, SOD1, SORT1, SOX2, SOX4, SPATA2, SPATA20, SPATA6, SPATA7, SPRTN, SPRY4, SPTA1, SPTBN1, SRFBP1, SRPK2,
SRPK3, SSR2, SSR4, ST3GAL2, ST3GAL6, ST6GALNAC4, ST8SIA4, STAT5A, STAT5B, STING1, STK24, STK33, STK35, STK38L, SUB1, SUV39H2, SYT9, SYTL2, TACC3, TAF3, TAGLN2, TAMALIN, TAPT1, TARS1, TARS3,
TBC1D12, TBC1D24, TBC1D25, TBC1D28, TBC1D9, TBX3, TCAF1, TCEA2, TCEAL4, TCF7L2, TCTN3, TDRD15, TENT4A, TEX2, TFCP2, TFEC, TGFA, TGFBR3, TGIF1, THAP12, THNSL1, TIAM1, TIGAR, TIMP1, TIMP2,
TKTL1, TLE1, TLE2, TLE6, TLN1, TLR7, TM9SF3, TMBIM6, TMCC2, TMCC3, TMCO1, TMEM100, TMEM178B, TMEM183A, TMEM185A, TMEM231, TMEM237, TMEM273, TMEM39A, TMEM43, TMEM9, TMOD1, TMPRSS3, TMT1B, TMTC3,
TNFAIP3, TNFAIP8L2-SCNM1, TNFRSF10B, TNFRSF13B, TNFRSF19, TNFRSF1B, TNKS2, TNRC6C, TOMM20, TOMM34, TOP1MT, TOP2A, TOX2, TP53BP2, TP53I13, TP53TG3F, TPM3, TPR, TRAF3, TRAF6, TRAM2, TRAPPC9, TRERF1, TRIM11, TRIM25,
TRIM35, TRIM36, TRIO, TRIQK, TRMT44, TROAP, TRPC1, TRPC4AP, TRPM4, TSFM, TSHZ1, TSNAX, TSPAN7, TSPO, TTC13, TTC21A, TTC28, TTC38, TTC39C, TTC8, TTI2, TTLL6, TUBB6, TUBG1, TULP1,
TWSG1, TXNL1, TYW1B, UAP1, UBA1, UBA7, UBASH3A, UBE2E2, UBL3, UBXN1, UEVLD, UGT8, UNC13C, UPF3B, UROC1, USP12, USP14, USP15, USP42, UST, UTRN, UXS1, VANGL1, VASH2, VAV2,
VCF1, VDAC3, VDR, VEZF1, VIM, VIPR2, VPS26B, VPS37A, VPS37B, VPS4B, VPS72, VPS9D1, VWA3A, WASF1, WDR20, WDR54, WFDC2, WFS1, WIPF2, WNT10B, WRN, XBP1, XPNPEP2, XPR1, XRCC2,
XXYLT1, YAP1, YBX3, ZBED4, ZBTB21, ZBTB39, ZBTB41, ZC3H10, ZC3H12B, ZC4H2, ZDHHC1, ZDHHC11, ZDHHC11B, ZDHHC14, ZDHHC16, ZFHX4, ZFP28, ZFP92, ZFYVE27, ZKSCAN2, ZMIZ1, ZNF197, ZNF221, ZNF235, ZNF256,
ZNF275, ZNF281, ZNF30, ZNF304, ZNF311, ZNF320, ZNF347, ZNF365, ZNF385B, ZNF470, ZNF488, ZNF510, ZNF521, ZNF549, ZNF556, ZNF57, ZNF596, ZNF610, ZNF623, ZNF625, ZNF641, ZNF687, ZNF704, ZNF71, ZNF74,
ZNF75D, ZNF77, ZNF839, ZNF862, ZNFX1, ZNRF1, ZNRF3, ZSCAN20, ZSCAN21, ZSCAN9

Down-regulated or lower (959):
MAB21L1 NELL2 KLHL6 CEBPZOS PDZD2 IMP4 CD53 ASPG BABAM1 SDHAF3 GALNT11 MICU3 IGLL5 AIFM2 OARD1 ATAD2 CFAP47 HMG20A CCDC88C ARHGEF3 MRPL23 CRIPTO3 CCDC6 ITK LSP1
NABP1 TMED8 SOAT2 CD70 SMC1B USP40 ZNF595 CRTAM E2F5 STAP1 TAF7 CENPV F8A2 ZNF506 GMFB POU2AF3 NAP1L5 PCSK1N LONRF3 CCDC120 PTPN13 RAB25 PSME3IP1 ANKRD28 HENMT1
HMGA1 MIXL1 APOL5 TEAD4 TPD52 RFESD PTAFR RGS18 ARHGEF33 FAM167B SCRN1 PPCDC COMMD4 CHD3 NRG3 FBLN5 CCDC51 SDK1 GPR183 LNPEP USP9Y BNIP3 PCDHGB5 DHCR7 P2RY8
BEX2 C5orf63 CPNE7 ITGB8 WWC1 CYB5D1 RNPC3 SP100 KLHL5 FPR3 DNAJC15 SLC25A35 SETDB2 ACADM CA9 SHTN1 MPV17 TBC1D2B PLPPR2 TMT1A ASB2 MACC1 NSG1 SLC29A2 TMEM156
OVOL2 OSBPL10 PTPRC COL5A1 MAN2C1 NCOR1 IGF2BP1 LRFN5 FXYD5 RHOH TYW2 UCHL3 INPP5B NPIPB7 EDC3 RGCC ARL2BP NUP88 HSBP1 MNT SREBF2 SERF2 C2orf80 CHI3L2 NPRL2
SPRED2 KRTAP11-1 PMS1 TPM2 MAP4K1 ZNF512B SLC25A33 PRDX5 ZNF43 PFN1 ARL15 ZNF827 GLOD4 CTSH IRF8 MICOS10-NBL1 TMEM255B ORMDL1 SCAMP2 CCDC39 SMARCB1 LYPD6B CCDC88B AP1G2 KCNG3
VPS35L MYO1G RIBC2 P4HA2 RASGRP1 FAM194C CAB39L SEPSECS RRM2B RFTN1 TNKS STAT1 ZNF599 KDF1 TCEAL8 TNK1 LRRN3 CYSTM1 SETBP1 MPPE1 ZNF329 ABRACL LDLR ATP1B1 PXK
TTC14 HMGCR SLC6A6 ACOT1 PRKAR2A KCNJ16 APP IL2RA NCOR2 NLRP7 NDUFB1 CCNL2 CDKN2A FADS2 PTPN18 FAM117B PARN H3C7 ST6GAL1 KIAA0753 ARMCX5-GPRASP2 TMCO4 TNFSF8 UBE2J1 STK10
PEX10 PALD1 TMEM88 TRIM61 GNG11 ENPEP AHR CCL3L1 LAX1 NAB1 GAPT NCOA7 BICRAL ZNF544 MOAP1 ZNF260 IRAG2 MTF2 TNS3 SPINT1 MAP3K8 NDUFA13 FRG2 XKR6 ARF6
ZNF594 SNRNP35 KCNAB2 CD22 FAHD2A ABCC5 SEPTIN9 RAB6C TSLIG1 DGKH RIPK3 CORIN NIF3L1 DLAT DNAJC19 SLC16A6 ANO9 GRAPL POLR1A TEC ZNF83 APTX SEC62 ZNF763 EEPD1
GSE1 LENG8 LIPG GSPT2 UNKL MAN1B1 MOGAT3 RERE CRIP3 BEND4 CEBPD GALNT18 ZNF518B CRHBP PRSS16 SERINC5 C2orf76 UBA3 ZNF483 SMC4 LRRC27 TBL1Y RTEL1 TMEM102 RAB39A
ZNF283 SACK1H GPRIN3 CFAP68 ERMN CUX1 MSANTD4 TBC1D22A DIP2C KIF26B LRRC57 DLG1 PRR33 PLSCR1 SLC25A27 WAPL ACTR3 UPF3A LYSMD2 ZRANB2 SYNE1 LTB GNPDA1 LYRM7 HMCES
SIRT5 BCL2L13 ACP5 DPH1 TRIB2 MRPL13 EIF5AL1 PPP1R3B PRAF2 NCALD CAMK4 CSTB PIF1 FASTKD2 GATM ZNF529 SEPTIN1 RNF151 ALOX5 EVI2B ATXN10 NANOGP8 ARAP2 SENP3 AICDA
SPOCK3 ZNF732 ORAI3 GLYATL1B ZNF239 SMAD1 PIH1D1 ARHGAP22 ANOS1 FAM221A C2orf69 RRP36 MAP10 SLC16A4 MAP4K4 SORL1 GRID2 ISG20 MAP1LC3A ITGA6 PCDHGB1 PLEKHF2 ATP6V1F PSIP1 FBXO43
TYW5 NUDT21 PTCD3 RAPH1 NUP93 SPMIP7 BRD7 ZBED8L EIF1AY RUNX3 RNLS REX1BD ERICH3 PACS1 NFATC1 BRK1 ERCC6 BFSP2 TRIOBP CD37 WNK2 ITPKB FERMT3 OXA1L GDAP1
PLOD3 HYPK SELENOW SACK1G ZNF726 ZNF486 DAXX AK2 SLC2A11 VNN2 RAC2 TMEM64 GLIPR1 CYB5D2 UROD MED12L DDHD1 WDR76 PCDHGC5 DNAJC10 NAA50 QSOX2 CD27 AP5M1 PHYHD1
ZFY TCF7L2 PARVB UBE2M SEL1L3 SATB2 NMRAL1 ZNF423 ARHGAP25 DDX3Y ESRP2 PTK2 RPS4Y1 RNF167 ENC1 DENND2D PRKAR1A CHD9 DCUN1D1 DCAKD ARMC8 FAM219B POLD4 ETFA NPIPA2
GOLGA8A PIGL BCAT2 AK3 PLEK SLCO3A1 ACYP2 PRKCZ RHOA ACOT2 NCF4 ATP6V1C1 ABCC4 CARD10 RPTOR CXADR ERC2 SPINK13 ADCY8 THEM4 TAMM41 RGS17 ZNF585B PAWR LOC102724560
COXFA4L2 ZNF287 SND1 SAMM50 CIAO2A ACSF3 MEF2A AGR2 ACCS CPT1B INCA1 BTNL9 FCRLB WDR59 XYLT1 POLL NAPG PSD2 BCAR1 DDB2 SLC9A1 ATP2C1 SUMO1 TNIP1 BBIP1
TLR6 RGS3 B3GALT9 FAM81A NBPF3 YOD1 ZNF141 OR13A1 SLC22A17 TMEM108 NOL9 CYP51A1 IMPACT DAPP1 SIAH2 ABCB8 SF3B1 CDK14 PRPSAP2 CKLF ESR2 EOGT KYAT1 PRTG CCL28
GNAS TIMM22 TCTA KIAA1143 DYNC1I1 NCOA3 CPNE5 UCHL1 TFAP2A ERBB4 ARMCX5 NRP2 NR3C1 SDHD ATP5IF1 PLA2G6 RAB7A TLE3 CHAMP1 MVB12A FCGR2B ATOSA KBTBD7 GARS1 FTL
FOXD1 HIVEP1 CSRP1 HECW2 MGMT CCL4L2 GOT2 SELENOT TRPV3 KDM5D IZUMO4 ANAPC16 TTC9 SNX10 NSF CYB5A ACO2 DRC4 RNF157 SH3KBP1 LTBP1 ZNF165 PPIP5K2 TM9SF2 DRC9
CHD7 SGSM2 GRAP DHCR24 PLIN2 MGAT5 HIGD2A FOCAD COQ10B ULBP1 KANK1 ZNF382 TBC1D1 KAT2B POF1B GPLD1 ARMCX2 ANK3 KLRK1 LPIN3 CSK SLC2A1 ARPC1A EPB41L1 DTX3
ADCY7 PPP1R3E SLC43A1 ASIC1 JDP2 PCMTD2 NCS1 AK5 QPCT PPP1R36 COPG1 GFI1 GCNT2 ZNF875 MFF HYDIN FZD8 ARSG ZNF302 ADORA2A QPRT ZNF814 UGCG AMFR BCL6
HMGCS1 RPP25 LY75-CD302 DNAJB6 GNB5 MPP2 ACP3 WDR35 FGF11 PFDN6 PPP1R7 CHCHD10 EVI2A PPP1R9B SOBP MIMS1 PRKACB PSMD6 OAS3 HSPA4 TLR1 MSH2 NKAPD1 WWP1 SPOCK2
PPP1R3D TP53 TRAK2 USP7 LEF1 APOL2 MRTFA RBM5 COPS2 PCED1B BCAS3 RASA3 SIGMAR1 HACD4 VMA22 PARP8 SCNN1B GALNT12 MPLKIP PISD RNF149 ABLIM1 EOMES TCTN1 TUBA4B
ZNF433 ARHGEF1 SWAP70 CATSPER2 SEM1 TMEM174 CIAO3 SYNJ2BP MDH1 KLHDC2 SPINT2 SH3YL1 ALOX5AP PDCD10 MTMR12 U2AF1L4 CD9 ISY1-RAB43 GADD45A VGLL4 SP140L PAQR5 CELSR1 N4BP2 MMRN1
CDK17 ALDH5A1 NDUFA10 ZNF589 MAPDA CSRNP3 LCT KCNN3 SORBS2 PKHD1L1 MAPK10 CNOT1 ZNF597 FCGBP CYTIP CHMP2A SOAT1 CADM1 DYNC1LI2 SFMBT1 LDAH SNX2 MAST2 DNAJB2 PDCD4
CARMIL2 OLFML2A TADA3 CYP21A2 OGDHL SLC35D2 PCDHGA4 SPPL3 TNFAIP8 SPOCK1 SGSM3 MTERF1 MYO1E CDKL4 CCDC171 GPC4 SPIN3 TRANK1 RAB2A AGK ZBTB4 WDR11 CCNL1 RBFOX2 TMEM87B
TIMM8B PSPH ATP2B1 GPCPD1 DAPK2 TFPI2 ARLN SLC25A11 RHOQ GASK1B MSMO1 ASCC1 SLC2A5 TNNI2 RAB27A GSTK1 SLC30A9 ARHGEF39 TMEM69 S100Z CHPT1 MTX3 MRPL34 PANK4 STRBP
CRACDL TRAF5 SPG21 TMEM230 CYB561A3 SPAG16 ACAD9 AHRR UBL7 TSPAN6 OSBPL3 CHLSN INO80E PICK1 DUS2 WNT5A CASP8 CES2 HSBP1L1 NDUFB5 FCRL3 ATP5PB ATF7IP2 VHL CDV3
HSPA12A PDGFD SEC14L3 ITGAL MEIS2 C19orf18 LAPTM5 FOLR2 ARGLU1 PNPLA4 NCK1 OR4F15 ZNF860 TMEM44 CAMTA2 PRKD3 NDUFAF7 TCTN2 CA8 UBA5 NINJ2 NDUFS1 NUP210 FAM227B DRAM2
RBMS3 MEF2C CGREF1 ANKFY1 TMSB4Y TSPYL5 TRO RASGRP3 PRDM15 FDX1 MINDY3 TRAF3IP2 COX5A ABCB6 ARPP21 ZFAND4 PAFAH1B1 TNFRSF10A QTMAN ZNF90 INSIG1 ZBTB38 PIK3CG CD96 CHMP4B
SLIT3 BBS2 PALM2AKAP2 ZNF844 NDUFB3 CHL1 TGFBR1 JCHAIN COL4A3 GPRASP1 SLC7A13 COA1 TAF2 CARD8 MARCHF8 ULK3 DNAJC8 LACTB2 FBXO22 CALHM3 BMP7 PSMB6 AKAP13 PELP1 SH2B1
PPM1K ABR ITSN2 PXMP4 RGPD2 ZNF789 RLN1 PYGO1 ZSCAN18 DCLRE1A NUGGC ANKRD44 MCFD2 CRYAB RSU1 RALGPS2 RPL36AL NCF1 CCM2 DEF8 UTY DEF6 LSR PLCG2 LIMS1
RNF170 VAPA SYPL1 CD52 PCDHGA11 MYL5 USP2 TMC8 YJEFN3 SCAMP5 SAMD7 GPR180 SENP2 VAMP2 S100A11 MAP3K7CL P4HTM MFHAS1 ATP6V1H ZNF730 CD180 RAB14 ELF4 PIK3IP1 PDLIM2
TLR10 CD86 MYPOP FAM114A1 PDE6B COL4A4 RYR1 IRX5 C17orf100 KRTCAP3 SHLD1 CRYGN UQCR10 F8A3 FAM184A METRNL MTA3 USB1 NLK SYNE2 MLC1 BET1 FUZ CFLAR ADPRHL1
UQCRB PSMD5 SLC38A7 HDAC1 ELOVL4 PTPN9 VAPB ZNF606 KRCC1 DNAJA4 TOX LCK PDPK1 ZC3H15 UGGT2 ARHGEF7 RIC8B KCNK12 ZCCHC14 TCEA1 C4orf54 ANXA11 CHMP5 H4C15 COA5
UBAC2 BACE2 PHTF1 TAS1R1 ACAP2 COQ9 LACC1 ABHD3 ARHGAP24
